Organism: Homo sapiens
Source: Harmonizome dataset NIBR DRUG-seq U2OS MoA Box Gene Expression Profiles
Set type: drug perturbation
Association: gene-drug perturbation associations by differential expression of gene following drug perturbation
Measurement: gene expression by RNA-seq

Increased expression (159):
MT2A MDK MAGED2 ID1 OCIAD2 RHOF CLPTM1L ITM2C MYEOV PMEPA1 IFI27L2 SERF2 NNMT CNTNAP5 CHLSN MAFF RNASEK GRN IFITM3 S100A6 TIMP1 CST3 COX14 HLA-B FRG2C
CDPF1 ITGB5 BCL2L1 TMSB10 SLC44A2 SAA2 SPNS1 CTSB BEX2 RPS19 KRT18 ATP6V0B MYL12B SQSTM1 ISG15 SIGLEC15 MYL2 CD63 ESM1 C19orf33 SPHK1 LRP10 PPDPF SELENOW SDSL
GABARAP GPR176 HSPA1A RNF181 EPHA2 ETV4 GSTO1 TUSC2 SYNGR2 HRNR KISS1 MIMS2 SELENOM GLRX NBDY BAX RPL37 MXD4 LSM10 SHC1 IL32 TMEM219 MYL12A ITGA3 NPC2
RPA3 TMEM45A COA3 PXDN HLA-A HM13 MAFK MT1H CYSTM1 FCGRT CREB3L4 SLC43A2 NDRG1 SMAGP DMKN UPP1 LIMD2 SPSB3 OPTN S100A11 FBXO2 BCAS4 CSNK2B PTTG1IP RRAS
TSTD1 CAV1 FRMD6 TNIP1 PLK3 HDAC5 SLC25A21 SLC67A1 NOP10 IFITM2 ARRDC1 TP53I3 CUTA CD59 PRKG1 DUSP3 ORMDL2 RGL2 WDR45 QPRT SSR3 MFGE8 FBXO32 PFDN5 HEBP2
YPEL3 LTBR ILK GOLT1A ETV5 ORAI3 CRTC3 ZNF114 WBP2 TLE5 CCND2 SLC16A6 PSMB8 GPX1 NOP53 EXT1 PHLDA3 RPL36AL RPL15 SEC14L2 CTTN RELB PARD6G GGT1 TRAPPC6A
ZNF593 MYL6B IER2 HPS1 GDF15 WIPI2 EIF3K HLA-E IGFBP7

Decreased expression (205):
DHRS2, BIRC5, KRT75, DTYMK, TUBB, COTL1, NPM3, CENPM, EDN2, RPL22L1, CDKN3, PDLIM1, RRM2, UBE2C, CCT7, TUBA1B, MAGED1, EWSR1, IPO4, CSE1L, LMCD1, CPA4, ENO1, DDIT4, HNRNPC,
RBM3, EEF1A2, TMEM37, TRIM16, LSM7, TPM1, DNAJC5, CALB2, TPI1, HDGF, STMN1, PRPF19, TFDP1, PSRC1, CLDN4, SCD, BABAM2, SRRT, PHGDH, RAB7B, KPNB1, FUS, MYH9, NUP188, SERPINH1,
XRCC6, TACC3, KIFC1, LOC112694756, POC1A, PCLAF, DLGAP5, ATP5MC1, CENPF, HNRNPD, PTMA, MELK, CNN1, COX8A, CDKN2C, LMNA, VPS72, EIF5AL1, DPYSL3, IDH2, TBCD, LOXL1, RHOA, MXD3, EIF3I,
SHMT2, SMARCA4, POLD2, EDARADD, PARP2, HNRNPAB, TUBB4B, SMARCB1, SORD, MSTO1, PLCE1, PPP6C, TMSB4X, POLR2E, ADGRG1, EIF3C, DHODH, UBL4A, YWHAQ, ANP32B, MYBL2, MMP24, CCDC85B, TUBB2B, TXNDC5,
CBY1, TK1, L1CAM, TUBB2A, CALM3, SSRP1, CKAP5, PMM1, ILF2, CCNB1, SUV39H1, IMPDH1, TRIM28, HDLBP, RPLP0, PSMD3, MARCKSL1, ANAPC11, BOP1, BCL2L12, TPX2, ARSI, ILF3, IMPDH2, INTS11,
CENPH, UBE2O, GSTM4, KIF20A, COL1A1, KIF2C, MTHFD1, NOP56, RNPS1, ARHGEF39, AURKB, EIF4EBP1, PPP2R1A, TMED9, STAMBP, CDC25C, EIF6, NF2, GPC1, AKIP1, NDUFS2, RBM10, CKAP4, ANAPC15, MTHFD2,
MCM3, KIF4A, DHRS4, HIRIP3, PCBP1, LSM4, RHOBTB3, PRPF8, ELAVL1, CCDC85C, CTSC, TRAP1, SRMS, RUVBL1, AZIN1, STRA6, NES, SF3A1, ATOX1, PHF19, RAN, ATP6V1E2, KIF18B, CHAC1, NPM1,
AHCY, AFG3L2, ERI3, SEC11A, LTV1, TEDC2, USP5, COMMD4, SLC7A11, HACL2, PLK1, NCAPH2, PYCR1, DCTN3, SFR1, CDCA8, IMMT, MICALL2, CD320, GINS2, TOP2A, CCNI, CCNB2, PFKM, CHD4,
ARL2, GNPDA1, MRPS11, AKR1B1, MCM7

Gene set: AE-37-MC27_1uM
Dose=1uM, Tamoxifen, Selective Estrogen Receptor Modulator (SERM) targeting ESR1, ESR2, EBP (Novartis, 2733526)
Link: https://pubchem.ncbi.nlm.nih.gov/compound/2733526
